Organism: Homo sapiens
Source: Enrichr library Diabetes Perturbations GEO 2022
Set type: genes differentially expressed in disease samples or models against controls
Resource: https://appyters.maayanlab.cloud/#/Gene_Expression_T2D_Signatures

Up-regulated or higher (179):
AADACL3, ABCA12, ABCA4, ABCC12, ABHD17C, ADCY8, ANO3, ARPP21, BEND4, BRINP1, BTLA, CAPN6, CD1E, CD200R1L, CDCA8, CFAP43, CHURC1-FNTB, CLEC12B, CLVS2, CNTNAP5, CXCR5, DEPDC7, DGKK, DMRT2, DNAH8,
DNASE2B, DRP2, DSCAM, E2F7, ELOVL4, ENKUR, F11, FGA, FGF10, FRG2B, FXYD3, GABRA4, GABRB1, GALNTL6, GLDC, GOLGA6L1, GOLGA6L6, GPM6A, GSTM1, HEPACAM, HEPHL1, HGF, HLA-DQA2, HLA-DRB3, HSD3B1,
HTR7, IBSP, ITLN1, KCNB2, KCNH7, KCNH8, KIF15, KLK3, KPNA7, KRT74, KRTAP19-3, KRTAP21-1, KRTAP21-2, LCT, LGALS7, LILRA1, LOXHD1, LPA, LPAR4, LRRIQ3, LYPD4, LYPD8, MGAM2, MKI67, MMP8,
MROH2B, MS4A1, MUC12, MUC16, MUC5AC, MUC7, MYH1, MYH4, MYO1A, MYO3A, NCAM2, NLRP4, NPY1R, NR2E1, NRG4, NTNG1, ONECUT2, OPN5, OPRPN, OR10D3, OR10K1, OR11H7, OR13C5, OR1C1, OR1L3,
OR2AK2, OR2B8, OR2D2, OR2F1, OR2F2, OR2J1, OR2Y1, OR4C16, OR4F3, OR4K15, OR4K2, OR4K3, OR51A4, OR51B6, OR51F2, OR51T1, OR52E4, OR52M1, OR5L1, OR5V1, OR6B1, OR6P1, OR8B8, OR8G1, OR8G3,
OVCA2, PCDHA7, PDCD1, PI15, POC1B-GALNT4, POTEB, POTEG, POU4F1, PPP3R2, PRTG, PSG3, PSG7, PTPRO, RAG2, RFX6, ROS1, RPTN, RUMY2, RUMY3, RXFP1, RXFP2, SAMD7, SERTAD4, SH3GL2, SLC22A24,
SLC6A15, SLITRK6, SPAG17, SPATA16, SUCNR1, SYT3, TAS2R41, TBX22, TDRD15, TFAP2B, TLL1, TMCO5A, TMEM132D, TMEM200A, TOP2A, TOPAZ1, TRIL, TRPC5OS, TSLP, UGT1A4, UNC5D, USP17L11, WDR64, WDR87, WEE2,
XKRX, ZNF705G, ZNF804A, ZNF804B

Gene list: GSE138252 Ctrl-vs-HeartFailure Hs RAtrium
Study: GSE138252
